Gene list: 3-Deazaneplanocin A
Species: Homo sapiens
Database: Enrichr library Proteomics Drug Atlas 2023
Set type: proteins whose abundance changes after treatment with a compound
Resource: https://www.nature.com/articles/s41587-022-01539-0

Up-regulated or higher (144):
WTAP, PDP1, SRRM2, DERPC, MRM3, CCN3, VIM, SF3B4, ERCC6L, COASY, ANKRD18B, GRAMD2B, PSPC1, ASIC1, FBXL8, TUT1, GPCPD1, ZC3H13, POLR1D, NECTIN3, KIF1B, DXO, SNRPC, SLC30A3, CMTR2,
SLC25A33, NSRP1, RAB20, MARK2, ZNF618, CLK3, CAMK1D, EWSR1, GRHL1, MB21D2, NAT1, FASTKD5, RADX, SEMA3A, SF1, ADAT3, TRAF3IP2, PTPRU, MAN1A1, VARS2, NOP2, CLK2, CBLL1, ZNF184, TRIM16,
SPRED2, MRNIP, RBM14, PHAX, DRC4, SETD2, CLK1, GATA2, ORC1, TYW1, IFIT1, MISP3, EPHB3, KHSRP, FAM199X, HNRNPA1, CCDC9, RPRD2, CAMKMT, LMCD1, CA8, PARP8, FAM111A, SESTD1, SLC2A3,
KBTBD4, SH3RF2, SGSH, JRK, F5, RBM4, RBM15, ZNHIT6, NMU, POGLUT2, ALKBH2, ZNF33A, FGFBP1, MARCKS, COBLL1, TCEA2, RBM12, TIGAR, HNRNPD, TNFAIP3, STARD5, ALYREF, KMT5B, TBX3, CCNT2,
UBXN8, SIVA1, ADGRL1, EHF, GATA6, INPP4B, NIPA2, RPP21, FUS, IRF9, METTL26, RBM12B, METTL6, KYAT1, KAT6A, CNTN1, ZFAT, PHLDB2, VIRMA, ARG2, NCAM1, SHPK, BRAT1, TPBG, BRD8,
DMTF1, RNF167, CRYM, UNC5B, CLK4, TRNAU1AP, PITX1, HNRNPH3, ARHGDIB, TYW2, KMT5A, NR4A2, PLCB4, AJUBA, ARL15, PPP1R14C, GORAB, TSSC4, CHTOP

Down-regulated or lower (141):
- ABCD1 (ATP binding cassette subfamily D member 1)
- ABLIM2 (actin binding LIM protein family member 2)
- AMN1 (antagonist of mitotic exit network 1 homolog)
- ANGEL1 (angel homolog 1)
- ANGEL2 (angel homolog 2)
- ARRDC1 (arrestin domain containing 1)
- ASB13 (ankyrin repeat and SOCS box containing 13)
- ASF1B (anti-silencing function 1B histone chaperone)
- AZIN1 (antizyme inhibitor 1)
- BBS10 (Bardet-Biedl syndrome 10)
- BCAR3 (BCAR3 adaptor protein, NSP family member)
- BTBD2 (BTB domain containing 2)
- CBLC (Cbl proto-oncogene C)
- CCND1 (cyclin D1)
- CDC6 (cell division cycle 6)
- CDKN1A (cyclin dependent kinase inhibitor 1A)
- CEP55 (centrosomal protein 55)
- CERCAM (cerebral endothelial cell adhesion molecule)
- CLU (clusterin)
- CMC1 (C-X9-C motif containing 1)
- CMIP (c-Maf inducing protein)
- CORO2B (coronin 2B)
- CRAT (carnitine O-acetyltransferase)
- CUEDC2 (CUE domain containing 2)
- CYB5D2 (cytochrome b5 domain containing 2)
- DDIT4 (DNA damage inducible transcript 4)
- DEDD2 (death effector domain containing 2)
- DZIP3 (DAZ interacting zinc finger protein 3)
- EREG (epiregulin)
- EXPH5 (exophilin 5)
- FADS1 (fatty acid desaturase 1)
- FAR2 (fatty acyl-CoA reductase 2)
- FOSL1 (FOS like 1, AP-1 transcription factor subunit)
- GCAT (glycine C-acetyltransferase)
- GJB3 (gap junction protein beta 3)
- GLI4 (GLI family zinc finger 4)
- GPC1 (glypican 1)
- GRAMD1A (GRAM domain containing 1A)
- HDAC4 (histone deacetylase 4)
- HMGCR (3-hydroxy-3-methylglutaryl-CoA reductase)
- HMMR (hyaluronan mediated motility receptor)
- HOMEZ (homeobox and leucine zipper encoding)
- HS6ST1 (heparan sulfate 6-O-sulfotransferase 1)
- IFFO2 (intermediate filament family orphan 2)
- IFT140 (intraflagellar transport 140)
- IFT27 (intraflagellar transport 27)
- IGFBP6 (insulin like growth factor binding protein 6)
- IRF5 (interferon regulatory factor 5)
- JUN (Jun proto-oncogene, AP-1 transcription factor subunit)
- JUND (JunD proto-oncogene, AP-1 transcription factor subunit)
- KLHDC2 (kelch domain containing 2)
- KLK6 (kallikrein related peptidase 6)
- KLK7 (kallikrein related peptidase 7)
- LRP11 (LDL receptor related protein 11)
- LRRK1 (leucine rich repeat kinase 1)
- MCF2L (MCF.2 cell line derived transforming sequence like)
- MCM9 (minichromosome maintenance 9 homologous recombination repair factor)
- MKX (mohawk homeobox)
- MLPH (melanophilin)
- MOCOS (molybdenum cofactor sulfurase)
- MT2A (metallothionein 2A)
- MTRF1 (mitochondrial translation release factor 1)
- MUTYH (mutY DNA glycosylase)
- MYC (MYC proto-oncogene, bHLH transcription factor)
- N4BP2L2 (NEDD4 binding protein 2 like 2)
- NAB2 (NGFI-A binding protein 2)
- NDFIP1 (Nedd4 family interacting protein 1)
- NES (nestin)
- NFATC1 (nuclear factor of activated T cells 1)
- NRP1 (neuropilin 1)
- NTSR1 (neurotensin receptor 1)
- ONECUT2 (one cut homeobox 2)
- OSBPL5 (oxysterol binding protein like 5)
- OSGIN1 (oxidative stress induced growth inhibitor 1)
- PAQR7 (progestin and adipoQ receptor family member 7)
- PCGF1 (polycomb group ring finger 1)
- PCLAF (PCNA clamp associated factor)
- PCMTD2 (protein-L-isoaspartate (D-aspartate) O-methyltransferase domain containing 2)
- PDE9A (phosphodiesterase 9A)
- PHLDA2 (pleckstrin homology like domain family A member 2)
- PIM1 (Pim-1 proto-oncogene, serine/threonine kinase)
- PKD2 (polycystin 2, transient receptor potential cation channel)
- PLAUR (plasminogen activator, urokinase receptor)
- PLEKHN1 (pleckstrin homology domain containing N1)
- PPP1R15B (protein phosphatase 1 regulatory subunit 15B)
- PRELID3B (PRELI domain containing 3B)
- PRICKLE3 (prickle planar cell polarity protein 3)
- PTPN21 (protein tyrosine phosphatase non-receptor type 21)
- PTTG1 (PTTG1 regulator of sister chromatid separation, securin)
- R3HDM2 (R3H domain containing 2)
- R3HDM4 (R3H domain containing 4)
- RAPGEF2 (Rap guanine nucleotide exchange factor 2)
- RBIS (ribosomal biogenesis factor)
- REXO1 (RNA exonuclease 1 homolog)
- RIPOR1 (RHO family interacting cell polarization regulator 1)
- RNF166 (ring finger protein 166)
- RPL22L1 (ribosomal protein L22 like 1)
- SAPCD2 (suppressor APC domain containing 2)
- SBNO2 (strawberry notch homolog 2)
- SELENOS (selenoprotein S)
- SEMA4B (semaphorin 4B)
- SEMA4G (semaphorin 4G)
- SERPINE1 (serpin family E member 1)
- SESN1 (sestrin 1)
- SIMC1 (SUMO interacting motifs containing 1)
- SLC38A2 (solute carrier family 38 member 2)
- SLC38A9 (solute carrier family 38 member 9)
- SLC6A17 (solute carrier family 6 member 17)
- SLCO4A1 (solute carrier organic anion transporter family member 4A1)
- SNX10 (sorting nexin 10)
- SQSTM1 (sequestosome 1)
- SREBF2 (sterol regulatory element binding transcription factor 2)
- SYN2 (synapsin II)
- SYNE4 (spectrin repeat containing nuclear envelope family member 4)
- TIGD5 (tigger transposable element derived 5)
- TINAGL1 (tubulointerstitial nephritis antigen like 1)
- TNFAIP1 (TNF alpha induced protein 1)
- TNFRSF12A (TNF receptor superfamily member 12A)
- TNFRSF1A (TNF receptor superfamily member 1A)
- TNFRSF21 (TNF receptor superfamily member 21)
- TNS2 (tensin 2)
- TPGS1 (tubulin polyglutamylase complex subunit 1)
- TPGS2 (tubulin polyglutamylase complex subunit 2)
- TPRN (taperin)
- TRIOBP (TRIO and F-actin binding protein)
- TRNP1 (TMF1 regulated nuclear protein 1)
- TYSND1 (trypsin like peroxisomal matrix peptidase 1)
- UBOX5 (U-box domain containing 5)
- ULK1 (unc-51 like autophagy activating kinase 1)
- XBP1 (X-box binding protein 1)
- ZBED4 (zinc finger BED-type containing 4)
- ZCCHC14 (zinc finger CCHC-type containing 14)
- ZER1 (zyg-11 related cell cycle regulator)
- ZFAND2A (zinc finger AN1-type containing 2A)
- ZFAND5 (zinc finger AN1-type containing 5)
- ZFP36 (ZFP36 zinc finger CCCH-type)
- ZFPM1 (zinc finger protein, FOG family member 1)
- ZNF436 (zinc finger protein 436)
- ZNF76 (zinc finger protein 76)
- ZSWIM8 (zinc finger SWIM-type containing 8)
- ZUP1 (zinc finger containing ubiquitin peptidase 1)
